Organism: Homo sapiens
Source: Enrichr library LINCS L1000 Chem Pert Consensus Sigs
Set type: genes differentially expressed after treatment with a drug or compound
Resource: https://maayanlab.cloud/sigcom-lincs/#/Download

Up-regulated or higher (244):
PGD, DIRAS3, TLE4, LRBA, CD55, SLC1A1, PDGFC, RCBTB2, ADGRL2, DPYD, POLR2I, ZBED2, PSMD5, CA11, KYNU, CXCL9, FST, SSBP2, CD1B, FBN1, RASGRP1, POSTN, SMAD1, ENPP2, SPTAN1,
HLA-DPA1, PRSS8, PSD3, GPNMB, NFATC3, OLR1, TFPI2, C1QB, TACSTD2, INHBA, PLIN3, MEGF9, CXCL13, MSMO1, MEIS2, APBB2, UBE3C, FN1, CDS1, DHCR24, CADM1, TGFB1I1, CITED2, STAR, CSGALNACT1,
HMGB2, FOLR1, NPR3, NAA15, NOVA1, IKZF1, GALNT7, GNAS, KYAT3, STAM, IL27RA, SLC47A1, TPM4, SSX1, SV2A, NPY, B4GALT6, PAK1, CD99, SEMA4D, CDH18, DSE, SFTPD, DMXL2, BAZ2B,
ALOX5AP, TBC1D9, IFITM3, ALDH7A1, SORBS2, CD59, CXCL10, ACTB, LDLR, PMEPA1, CD1E, DPYSL3, FBXL5, MAGEA6, C1QA, DSTN, RNF141, PLEKHM1, AR, FAP, PAFAH1B1, IFT57, CCDC86, ERBB4, FSTL1,
PRMT1, ACSL3, CPM, FDPS, CTSB, TRIM2, KRT7, CST1, SPOCK1, ENAH, CDK14, IARS2, TIMP1, SLC1A3, CD44, HAT1, HLA-DQA1, PMM2, TRIB3, COL1A2, ACSL1, CIAO3, CLEC7A, CTSC, GULP1,
NR1H2, METRN, PCP4, TKT, GAS7, CARM1, MBIP, RGS17, NDNF, ABCE1, EIF5, ACOX2, MNDA, CRYBG1, ANXA3, SLC7A7, GLRB, SQLE, SMCO4, NEBL, SPTSSA, COL9A2, DNTT, SCEL, KDM5D,
CLEC5A, SLC34A2, THBS2, AUH, GSTP1, GADD45B, MYL6B, NEFH, TNIP1, CENPF, RNPEP, NRCAM, GPRC5A, COL5A2, CEP70, CKAP4, DCT, STK32B, DRAM1, IL13RA2, FBN2, COCH, FSD1, SLBP, PON3,
MKNK2, TSPYL4, FLRT3, KIF20A, SFRP1, CHI3L2, NINL, CHI3L1, VCAN, ANOS1, IFRD2, CCNA2, TUBB3, C1RL, NMU, MAGEA12, MRPS12, C2CD5, PSAP, G6PD, CYBB, ARPP19, ALDH3A1, ITGAM, MAGEA3,
CCR1, CYB5R2, P3H2, FAM120A, ALDH3A2, ALOX5, IGF2BP3, IRS2, BCLAF1, COG7, RNF41, ALDH1A1, NFE2, GALNT12, PSRC1, SMARCA1, PNMA2, GRIA2, GSTA4, SRP72, CD86, SH3GL2, TADA3, CCNG2, GNG10,
ST6GALNAC5, ST6GALNAC2, SEZ6L2, HMGCS1, ATXN1, RTN1, TGM2, LAIR1, SRD5A1, LTF, IFI16, ITPR1, GALNT2, DHCR7, CYBRD1, MARCO, EIF1AY, LIMCH1, CALB1

Down-regulated or lower (249):
A2M, ABCC5, ACACB, ACKR3, ACSL5, ADARB1, ADD3, ADGRF5, ADGRG6, ADH1B, ADIRF, ADO, AKR1C1, AKR1C2, AKR1C3, ANGPTL2, ANXA4, AOC1, APOLD1, AQP1, AQP3, AREG, ARMCX6, ASPN, ASXL2,
ATF3, BAMBI, BANP, BTG1, C3, CA2, CALHM2, CASP1, CAST, CCRL2, CD36, CD9, CDH1, CDH17, CDYL, CHD1L, CHEK2, CHRDL1, CIB1, CLCA1, CLCA4, CLEC3B, CLTB, COL14A1, COL2A1,
COL9A3, COX7A1, CPA3, CPT1A, CRABP2, CREM, CXADR, CXCL12, CXCL14, CXCL2, CYBA, CYP2J2, CYP4B1, DAXX, DDX21, DEFB1, DIPK1A, DKK1, DNAJA3, DNAJB6, DNASE1L3, DSP, EFHD1, EFNB2, EIF3G,
EMCN, ENPEP, EPCAM, ERAP1, ETS2, F2RL1, FABP1, FABP4, FABP5, FCGBP, FGFR3, GDF15, GLDC, GOLGA8A, GOLGA8H, GPC3, GPER1, GPX2, GREM1, HBB, HERC6, HEY1, HMGCS2, HOPX, HOXD1,
HPGD, HSD17B2, HSPA2, HSPB8, ICAM2, ID1, IDH2, IFI27, IFI6, IFIT1, IFIT3, IRF7, ISG15, ISYNA1, ITIH5, ITM2C, JAG2, JCHAIN, KANK1, KLF10, KLF2, KLF4, KRT13, KRT14, KRT20,
KRT23, KRT5, KRT6A, KRT6B, LAPTM4B, LDLRAD4, LGALS4, LHFPL6, LIMS1, LPL, LSM5, LXN, LY6E, LYPLA1, MAPK13, MATN2, MBP, MCAM, MEP1A, MFAP3L, MFAP5, MGLL, MICALL1, MID1, MMD,
MMP3, MORC4, MPC1, MT1M, MUC2, MX1, MX2, MYBL1, MYLK, NCAM1, NDRG2, NOTCH1, NOTCH2NLA, NPY1R, OAS1, OAS2, OAS3, OASL, OLFM4, OLFML2A, PARP12, PCDH17, PCK1, PDCD4, PDGFA,
PDGFD, PDGFRB, PDK4, PFKL, PHLDA1, PI3, PLEKHF2, PLIN2, PLPP1, PLVAP, POLG2, PPARG, PPP1R3C, PRKAG2, PTN, PURA, RAB21, RAB29, RAP2A, RASGRP3, RGCC, RGS5, RNASE1, RSAD2, S100A10,
S100P, SCML1, SDC1, SELENOW, SEMA5A, SEMA6A, SERPINB5, SERPINI1, SIK1, SLC20A1, SLC26A2, SLC26A3, SLC2A1, SLC4A7, SMC1A, SMTN, SORBS1, SPINK1, SPINK2, SPON2, SPRR3, STK10, SYNM, TCN1, TFF3,
TGFBR2, THBD, TIMM22, TMEM204, TMEM45A, TMT1A, TOB1, TOX3, TPD52, TPST2, TRIM29, TRIM8, TSPAN13, TSPAN8, TSPYL5, TXNIP, UGT2B15, UPK1A, UPK1B, VAMP8, VAV3, WASHC3, ZG16, ZNF395

Gene set: PF-04136309
